Gene list: Down-regulated Genes In Cerebellum Of HD Q175 Mice PMID26900923
Species: Homo sapiens
Database: Enrichr library HDSigDB Human 2021
Study: PMID:26900923
Set type: gene signatures collected for Huntington's disease research
Resource: https://www.hdinhd.org/

Genes (1100):
A2M, ABCB1, ABCC12, ABCC8, ABHD14B, ABITRAM, ABR, ACAN, ACAP3, ACSL3, ACTA2, ACTN3, ADAM8, ADAMTS10, ADAMTS20, ADAMTS4, ADAMTSL4, ADCY1, ADCY7, ADGRB1, ADGRF4, ADGRL4, ADHFE1, ADRA2A, AGBL2,
AGT, AIFM3, AIPL1, AIRN, AJM1, AK1, AK4, AK4P3, AK5, ALAD, ALDH1A1, ALDOC, ALKBH5, ALKBH6, ALPK3, ALS2CL, AMIGO3, AMPD2, AMY1A, AMY1B, AMY1C, AMY2A, AMY2B, ANKRD13B, ANKRD34A,
ANKRD34C, ANKRD53, ANKRD55, ANKRD63, AP1G2, AP3M2, AP5Z1, APLN, APOBEC2, APOLD1, APPL2, AQP2, AQP4, AQP6, ARHGEF2, ARHGEF37, ARHGEF39, ARID1A, ARID5A, ARL5B, ARR3, ARRDC3, ARSG, ARVCF, ASAH2,
ASPA, ASPNAT, ASRGL1, ATF3, ATOH7, ATP1A1, ATP1A2, ATP1B1, ATP1B2, AUNIP, AVIL, AVPI1, B4GALNT2, B4GALNT4, BAG3, BAIAP2, BAMBI, BCAN, BCAT1, BCL7B, BCL9L, BID, BMF, BMP1, BNC2,
BNIPL, BRMS1, BRPF1, BSG, BTBD3, BTG1, BUB1B, C1QL1, CA11, CA2, CA4, CA9, CABP1, CABP2, CABP4, CACNA1S, CACNA2D3, CACNB2, CAMK1D, CAMK1G, CAMK2A, CAMK2B, CAMK4, CAMKK1, CAMKK2,
CAPNS1, CAPNS2, CARNS1, CAVIN1, CBLN1, CBLN3, CBLN4, CCDC120, CCDC121, CCDC28A, CCDC28B, CCDC3, CCDC62, CCDC63, CCDC69, CCDC74A, CCDC74B, CCDC92, CCN1, CCNG2, CD24, CD300A, CD300C, CD300LB, CD300LD,
CD300LF, CD38, CD44, CD81, CDC42EP2, CDC42SE1, CDH5, CDHR3, CDK14, CDK15, CDK16, CDK2AP2, CDON, CEL, CERCAM, CFAP100, CFAP53, CFAP74, CFL2, CFP, CGNL1, CHAF1A, CHN1, CHN2, CHRD,
CHRNA3, CHRNA4, CHRNB1, CHRNB2, CHRNB4, CHST8, CIPC, CITED4, CKB, CLCA4, CLCN1, CLDN11, CLIC3, CLIP4, CLSTN2, CLU, CMTM5, CNIH2, CNMD, CNN1, CNNM4, CNP, CNPY1, CNR1, CNTFR,
CNTNAP1, COL11A1, COL1A1, COL1A2, COL20A1, COL24A1, COL27A1, COL4A1, COL4A2, COL6A3, COQ8A, CPEB1, CPLX2, CPNE6, CRACD, CREBRF, CREG1, CRHR1, CRIPTO, CRIPTO3, CRISPLD2, CRTAC1, CRTAM, CRTC2, CRYAB,
CSRP1, CYP27A1, CYP2S1, CYP3A43, CYP3A5, CYP46A1, CYP4F3, CYP51A1, DAAM2, DACT1, DAO, DBN1, DBNDD2, DCDC2B, DDN, DDR1, DEF8, DEGS1, DENND2B, DENND4B, DES, DESI1, DGCR2, DGKZ, DHCR24,
DHCR7, DHRS11, DIRAS1, DIRAS2, DLG4, DNAH10, DNAH11, DNAI2, DNAJB2, DNASE2, DNM1, DOC2GP, DPP6, DPY19L1, DRC2, DUSP1, DUSP5, E2F6, EBP, ECE1, ECM1, EDEM2, EDIL3, EFEMP1, EFHD1,
EFNB3, EGFL8, EGR1, EHD4, EIF4A1, ENO2, ENO3, ENTPD2, ENTPD4, EPB41L1, EPB42, EPHA1, EPHA2, EPN3, EPS8L2, ERBB3, ERBIN, ERF, ERMN, ESRRB, ESRRG, ETNPPL, EVX1, EXTL1, EYA2,
FA2H, FAAP20, FABP5, FABP5P3, FADS1, FAM131A, FAM131B, FAM20C, FAM216B, FAM43B, FANCI, FARP2, FAT2, FAT3, FBLN1, FBLN2, FBLN5, FBN1, FBRSL1, FBXO2, FBXO40, FDFT1, FDPS, FDXR, FGF1,
FGF11, FGF12, FGF14, FGFR2, FGFR3, FHDC1, FHIP1B, FHIP2B, FHOD1, FLRT1, FN1, FNBP1, FOS, FOSB, FOXJ1, FTH1, FUT7, FXYD1, FZD10, GABPB2, GABRA3, GABRA5, GABRD, GADD45B, GALNT14,
GAMT, GATM, GCLM, GCNT1, GCSH, GDF10, GDPD3, GDPD5, GFOD1, GFY, GIMAP6, GJA1, GJB2, GJC3, GLI1, GLOD5, GLRA1, GLRA4, GLS2, GLUL, GMPPA, GNG13, GNMT, GNRH1, GOLGA7B,
GPAT3, GPATCH4, GPR37, GPRC5B, GPRC5C, GPX4, GPX6, GRB14, GRIK4, GRIN2C, GRINA, GRIPAP1, GRK3, GRK5, GRM3, GRM4, GSG1L, GSS, GSTM1, GSTM2, GSTM5, GUCA1B, H1-0, HACL2, HAPLN1,
HAPLN2, HAPLN4, HAUS3, HBB, HBD, HBEGF, HCN2, HCN4, HDAC10, HEG1, HES6, HEXD, HHATL, HIPK4, HLCS, HLF, HMGCL, HOXA2, HOXB3, HPCAL1, HPN, HPSE, HR, HRH2, HRH3,
HS3ST2, HSD17B7, HSD3B7, HSF4, HSPA12A, HSPB6, HTT, ICAM5, ICOSLG, ID2, IER2, IER3, IFRD2, IFT140, IGFBP5, IKBKE, IL11RA, IL1RAP, IL20RB, IL33, INA, INCA1, INPP5J, INPPL1, INSIG1,
INSYN2A, INTS7, IQCC, IQSEC3, IRF2BP2, IRF2BPL, ISOC2, ITGA2B, ITGA3, ITGA7, ITGB4, ITGB5, ITIH3, ITIH5, ITPKB, ITPKC, JADE2, JAML, JHY, JPH4, JSRP1, JUNB, JUP, KALRN, KANK4,
KASH5, KCNA6, KCNAB2, KCNB1, KCNC1, KCNC2, KCNC3, KCND2, KCNG4, KCNH3, KCNIP4, KCNJ10, KCNJ11, KCNJ9, KCNK13, KCNK3, KCNQ2, KCNS3, KCNV2, KCTD13, KCTD4, KCTD9, KDM6B, KHNYN, KIAA0513,
KIAA0930, KIAA1217, KICS2, KIF14, KLC2, KLHDC7A, KLK6, KMT5C, KRT26, KRT9, LAMP5, LANCL1, LAPTM4B, LAS1L, LDB1, LDB3, LDHB, LDHD, LDLR, LDLRAP1, LGI3, LGI4, LHX2, LIMD2, LINC02210-CRHR1,
LITAF, LMOD1, LPIN3, LRIG1, LRRC32, LRRC74B, LRTOMT, LTBP3, LURAP1, LXN, LY6G6E, LY6G6F, LYRM7, LZTS2, MAF, MAFB, MAG, MAL, MAMSTR, MAN2A2, MANBA, MAP3K12, MAP3K14, MAP3K20, MAP4K2,
MAPK12, MAPKAPK3, MARVELD2, MAST4, MAX, MAZ, MBD6, MBP, MCAM, MCF2, MCM2, MCM4, MDK, MEGF11, MEI1, MEIS2, MELTF, MFAP2, MFSD2B, MICALL1, MICOS10-NBL1, MIDN, MIF4GD, MKNK2, MLST8,
MMEL1, MMP17, MMP24, MMP28, MOBP, MORN1, MPP3, MPZL3, MRAS, MRC2, MRGPRF, MRM1, MRPL17, MRPS28, MSANTD1, MSANTD3-TMEFF1, MSH5, MSLNL, MSMO1, MST1, MST1L, MTCL1, MUC13, MVP, MXD1,
MXRA7, MYBPC3, MYH11, MYL1, MYL9, MYO15A, MYO1A, NAB1, NAB2, NACC2, NAPA, NAT8, NAT8B, NBEAL2, NBL1, NCAPH2, NCS1, NDOR1, NDRG1, NDRG2, NDRG3, NDST4, NEB, NECAB2, NEDD9,
NEFH, NEFL, NEFM, NEU2, NEUROD1, NEUROD2, NFE2L1, NFIC, NGEF, NIBAN3, NKAIN1, NKAIN2, NLRC3, NMRAL1, NOP10, NOX1, NPC1L1, NR1D1, NR4A1, NR4A2, NRG1, NRSN2, NSDHL, NSG1, NTNG2,
NTRK1, NTSR2, NUDT8, NUP50, NUPR1, NUTF2, NXPH3, NXPH4, ODF2, OLFM1, OPCML, OPRD1, OSCP1, OVGP1, P2RX5, P2RX6, P3H3, PACS2, PACSIN2, PACSIN3, PADI1, PADI2, PAGR1, PAMR1, PAN2,
PAPPA, PAPSS2, PAQR6, PAQR7, PARD6A, PARP3, PATJ, PC, PCBP4, PCDHGC4, PCDHGC5, PCP4, PCP4L1, PCYT2, PDE1A, PDE2A, PDE8A, PDK2, PDLIM1, PDLIM2, PDRG1, PEAK1, PECAM1, PER3, PERM1,
PEX5L, PFKM, PGM5, PHLDA3, PHLDB1, PHYHIP, PI4KB, PIGQ, PIK3C2B, PIK3R3, PIMREG, PITPNM3, PIWIL2, PKD2L1, PLA2G3, PLA2G7, PLBD2, PLCB3, PLEKHA7, PLEKHB1, PLEKHD1, PLEKHF1, PLEKHG4, PLEKHH1, PLEKHO1,
PLK5, PLLP, PLP1, PLS1, PLTP, PLVAP, PLXDC1, PLXND1, PMP22, PNKD, PNMA8B, PNPLA3, POLR2E, POLRMT, POPDC3, PORCN, PPAT, PPFIA4, PPIP5K1, PPM1F, PPP1CC, PPP1R15A, PPP1R1B, PPP1R3C, PPP5C,
PRAG1, PRAM1, PRDX6, PREB, PRELID3A, PRKACA, PRKCD, PRMT8, PRODH, PROM2, PRR18, PRRT2, PRUNE2, PRXL2A, PSD, PSTPIP2, PTH1R, PTMS, PTPN22, PTPRH, PTPRS, PVALB, PYCR1, PYGM, QDPR,
QKI, RAB11FIP5, RAB29, RAB37, RAB4A, RAP1GAP2, RAPGEF3, RAPGEF5, RARRES2, RASAL1, RASD2, RASEF, RASGRF2, RASGRP3, RASL11B, RASSF1, RASSF4, RBFOX3, RCAN2, RCOR2, REC8, REEP2, REEP4, REEP6, RELT,
REPS1, RFLNB, RGL3, RGS16, RGS4, RGS6, RHBDD1, RHOG, RIC3, RIN1, RMI2, RNF123, RNF13, RNF144A, RNF208, RNF223, RNF41, RNH1, ROBO4, RORC, RRP36, RTN4, RUNDC3A, S1PR1, SAMD1,
SAMD3, SAPCD1, SAXO4, SBK3, SC5D, SCD, SCG2, SCN4B, SCRT1, SCX, SDC1, SDR39U1, SEBOX, SEC14L2, SEL1L3, SELENON, SEMA3F, SEMA4A, SEMA7A, SENP2, SEPTIN3, SEPTIN5, SERPINB1, SERPINF1, SERTM1,
SEZ6L2, SFSWAP, SFXN5, SH3PXD2A, SH3PXD2B, SHCBP1L, SHISA4, SHISA8, SHISAL1, SHKBP1, SHMT1, SIDT1, SIDT2, SIK1, SIL1, SIPA1L1, SIRPA, SIRPB1, SIRPG, SKI, SLAIN1, SLC14A1, SLC16A1, SLC16A10, SLC16A11,
SLC17A6, SLC17A7, SLC17A9, SLC20A1, SLC20A2, SLC24A4, SLC25A22, SLC25A25, SLC25A29, SLC25A37, SLC25A42, SLC29A1, SLC2A14, SLC2A3, SLC2A4, SLC30A1, SLC39A12, SLC3A2, SLC41A1, SLC41A3, SLC48A1, SLC4A9, SLC5A5, SLC66A1, SLC6A11,
SLC6A5, SLC6A9, SLC7A11, SLC7A3, SLC8A2, SLN, SMARCD2, SMARCD3, SMCO3, SMG1, SMIM38, SNRK, SNX33, SORBS3, SORT1, SOX10, SOX2-OT, SPACA6, SPACDR, SPARC, SPARCL1, SPATA2, SPOCK3, SPSB2, SPTY2D1,
SPX, SRCIN1, SRP19, SSH3, SSPOP, SST, ST3GAL1, ST3GAL5, ST8SIA5, STAC2, STAC3, STAP2, STAT2, STK32C, STK35, STMN1, STMN4, STUM, STX11, SUDS3, SUN2, SUSD2, SVEP1, SYNE4, SYNJ2,
SYNM, SYNPO, SYT12, SYT7, SYTL2, TAFA2, TAGLN, TBL2, TCAF2, TCAF2C, TCAP, TEDC2, TELO2, TEX2, TF, TGFA, TGM7, TH, THBS1, THEM6, THPO, THSD4, THY1, TIAM1, TLCD3B,
TLCD4, TLDC2, TLE2, TLE6, TM6SF2, TMBIM1, TMCO6, TMEFF1, TMEM109, TMEM125, TMEM132A, TMEM141, TMEM145, TMEM150C, TMEM151B, TMEM179, TMEM229B, TMEM231, TMEM266, TMEM47, TMEM52, TMEM62, TMEM63A, TMIE, TMOD4,
TMT1A, TNFAIP2, TNFAIP6, TNFRSF10A, TNFRSF10B, TNFRSF10C, TNFRSF10D, TNFSF12, TNFSF12-TNFSF13, TNFSF13, TNS2, TOB1, TOMM34, TOMT, TOX2, TP73, TPCN1, TPM2, TPPP3, TPRA1, TPRKB, TPST1, TRIM2, TRIM3, TRIM36,
TRIM39, TRIM59, TRIM62, TRIM72, TRIOBP, TRMT1, TSHZ2, TSPAN18, TSPAN2, TSPAN4, TSPYL2, TSSC4, TSSK5P, TST, TTLL3, TTYH1, TTYH2, TUBA4A, TUBB3, TUBG1, TWSG1, TYMS, TYRO3, TYW3, UACA,
UBAP1L, UBE2D1, UBTF, UCMA, UGT8, UNC13D, UNC5B, UNC5D, USH1G, USP2, USP28, VAMP1, VARS1, VCL, VGLL4, VIPR2, VSNL1, VSTM4, VSTM5, VTN, VWA1, VWA7, VWF, WHRN, WIPF3,
WNT2B, WSCD2, WWC1, XK, YBX2, YPEL2, YWHAH, ZDHHC8, ZFP36L1, ZFP91, ZGLP1, ZIC2, ZMAT4, ZMYND10, ZMYND8, ZNF280B, ZNF385A, ZNF395, ZNF423, ZNF467, ZNF653, ZNF687, ZNF710, ZRSR2, ZRSR2P1
